Organism: Homo sapiens
Source: Harmonizome dataset PerturbAtlas Signatures of Differentially Expressed Genes for Gene Perturbations
Set type: gene perturbation
Association: gene-gene perturbation associations by differential expression of gene A following perturbation of gene B
Measurement: gene expression by RNA-seq

Increased expression (100):
- MLF2 (myeloid leukemia factor 2)
- EPHX1 (epoxide hydrolase 1)
- RPLP1 (ribosomal protein lateral stalk subunit P1)
- NCOR2 (nuclear receptor corepressor 2)
- CPT1A (carnitine palmitoyltransferase 1A)
- DEGS1 (delta 4-desaturase, sphingolipid 1)
- SON (SON DNA and RNA binding protein)
- CPNE3 (copine 3)
- CD164 (CD164 molecule)
- IDH1 (isocitrate dehydrogenase (NADP(+)) 1)
- SACK1H (scaffolding CK1 anchoring protein H)
- PLXNB2 (plexin B2)
- YWHAZ (tyrosine 3-monooxygenase/tryptophan 5-monooxygenase activation protein zeta)
- PLEKHB2 (pleckstrin homology domain containing B2)
- TTC3 (tetratricopeptide repeat domain 3)
- CDKN1A (cyclin dependent kinase inhibitor 1A)
- HMGN1 (high mobility group nucleosome binding domain 1)
- WSB2 (WD repeat and SOCS box containing 2)
- CANT1 (calcium activated nucleotidase 1)
- USP54 (ubiquitin specific peptidase 54)
- BSG (basigin (Ok blood group))
- MARCKSL1 (MARCKS like 1)
- ARHGEF12 (Rho guanine nucleotide exchange factor 12)
- SLC39A6 (solute carrier family 39 member 6)
- EFNA5 (ephrin A5)
- EPN1 (epsin 1)
- ST3GAL1 (ST3 beta-galactoside alpha-2,3-sialyltransferase 1)
- DDX17 (DEAD-box helicase 17)
- GPX1 (glutathione peroxidase 1)
- LAMA3 (laminin subunit alpha 3)
- GOLM1 (golgi membrane protein 1)
- KIF5B (kinesin family member 5B)
- RPS2 (ribosomal protein S2)
- CCNL2 (cyclin L2)
- APLP2 (amyloid beta precursor like protein 2)
- FKBP8 (FKBP prolyl isomerase 8)
- MYO6 (myosin VI)
- TBX3 (T-box transcription factor 3)
- ADAR (adenosine deaminase RNA specific)
- PLEC (plectin)
- SOX4 (SRY-box transcription factor 4)
- MIMS2 (mitochondrial inner membrane structural 2)
- EIF4A2 (eukaryotic translation initiation factor 4A2)
- CLDN4 (claudin 4)
- CSDE1 (cold shock domain containing E1)
- PAK4 (p21 (RAC1) activated kinase 4)
- GDF15 (growth differentiation factor 15)
- MYH10 (myosin heavy chain 10)
- PPP2R1A (protein phosphatase 2 scaffold subunit Aalpha)
- STAT3 (signal transducer and activator of transcription 3)
- CALM3 (calmodulin 3)
- WDR1 (WD repeat domain 1)
- TBC1D9B (TBC1 domain family member 9B)
- GTF3C1 (general transcription factor IIIC subunit 1)
- SERINC5 (serine incorporator 5)
- ADAM9 (ADAM metallopeptidase domain 9)
- CNOT12 (CCR4-NOT transcription complex subunit 12)
- GRB10 (growth factor receptor bound protein 10)
- CTNNA1 (catenin alpha 1)
- TM7SF2 (transmembrane 7 superfamily member 2)
- PSAP (prosaposin)
- DSC2 (desmocollin 2)
- SH3GLB2 (SH3 domain containing GRB2 like, endophilin B2)
- GOLGB1 (golgin B1)
- SEC61A1 (SEC61 translocon subunit alpha 1)
- NPC1 (NPC intracellular cholesterol transporter 1)
- ODC1 (ornithine decarboxylase 1)
- ACTN4 (actinin alpha 4)
- YBX3 (Y-box binding protein 3)
- BLTP2 (bridge-like lipid transfer protein family member 2)
- SYNGR2 (synaptogyrin 2)
- YWHAQ (tyrosine 3-monooxygenase/tryptophan 5-monooxygenase activation protein theta)
- YWHAG (tyrosine 3-monooxygenase/tryptophan 5-monooxygenase activation protein gamma)
- ITGB1 (integrin subunit beta 1)
- TMEM132A (transmembrane protein 132A)
- KRT8 (keratin 8)
- JUP (junction plakoglobin)
- TNFRSF10B (TNF receptor superfamily member 10b)
- EIF3I (eukaryotic translation initiation factor 3 subunit I)
- CALD1 (caldesmon 1)
- KIF1C (kinesin family member 1C)
- RHOB (ras homolog family member B)
- DHRS7 (dehydrogenase/reductase 7)
- PROM2 (prominin 2)
- NUMA1 (nuclear mitotic apparatus protein 1)
- TP53INP1 (tumor protein p53 inducible nuclear protein 1)
- UBAP2L (ubiquitin associated protein 2 like)
- ZNF217 (zinc finger protein 217)
- AHCY (adenosylhomocysteinase)
- UBE2D3 (ubiquitin conjugating enzyme E2 D3)
- MBOAT2 (membrane bound glycerophospholipid O-acyltransferase 2)
- MIA3 (MIA SH3 domain ER export factor 3)
- TM9SF3 (transmembrane 9 superfamily member 3)
- TM9SF2 (transmembrane 9 superfamily member 2)
- CMTM4 (CKLF like MARVEL transmembrane domain containing 4)
- QSOX1 (quiescin sulfhydryl oxidase 1)
- NAP1L1 (nucleosome assembly protein 1 like 1)
- ENDOD1 (endonuclease domain containing 1)
- USP22 (ubiquitin specific peptidase 22)
- INTS1 (integrator complex subunit 1)

Decreased expression (100):
- MAP2K6 (mitogen-activated protein kinase kinase 6)
- NIBAN1 (niban apoptosis regulator 1)
- TCF7L2 (transcription factor 7 like 2)
- TERT (telomerase reverse transcriptase)
- PCLAF (PCNA clamp associated factor)
- PDIA2 (protein disulfide isomerase family A member 2)
- PPARGC1B (PPARG coactivator 1 beta)
- KREMEN2 (kringle containing transmembrane protein 2)
- EXO1 (exonuclease 1)
- CARD10 (caspase recruitment domain family member 10)
- GREP1 (glycine rich extracellular protein 1)
- CRISP3 (cysteine rich secretory protein 3)
- CEP152 (centrosomal protein 152)
- LRG1 (leucine rich alpha-2-glycoprotein 1)
- NMU (neuromedin U)
- NT5M (5',3'-nucleotidase, mitochondrial)
- KIF24 (kinesin family member 24)
- HMGN5 (high mobility group nucleosome binding domain 5)
- ZGRF1 (zinc finger GRF-type containing 1)
- PKN3 (protein kinase N3)
- HASPIN (histone H3 associated protein kinase)
- HAUS8 (HAUS augmin like complex subunit 8)
- HAUS4 (HAUS augmin like complex subunit 4)
- FBXO5 (F-box protein 5)
- RTKN2 (rhotekin 2)
- MYBL1 (MYB proto-oncogene like 1)
- MRPL36 (mitochondrial ribosomal protein L36)
- SAMD13 (sterile alpha motif domain containing 13)
- SPC25 (SPC25 component of NDC80 kinetochore complex)
- BLM (BLM RecQ like helicase)
- APOBEC3B (apolipoprotein B mRNA editing enzyme catalytic subunit 3B)
- SLC1A4 (solute carrier family 1 member 4)
- JADE2 (jade family PHD finger 2)
- OR51E1 (olfactory receptor family 51 subfamily E member 1)
- GPX8 (glutathione peroxidase 8 (putative))
- RCAN3 (regulator of calcineurin 3)
- TLCD4 (TLC domain containing 4)
- ORC1 (origin recognition complex subunit 1)
- CDKN2A (cyclin dependent kinase inhibitor 2A)
- AKAP7 (A-kinase anchoring protein 7)
- COXFA4L2 (cytochrome c oxidase hypoxia associated subunit FA4L2)
- E2F2 (E2F transcription factor 2)
- E2F8 (E2F transcription factor 8)
- IFITM2 (interferon induced transmembrane protein 2)
- PRSS16 (serine protease 16)
- DNASE2B (deoxyribonuclease 2 beta)
- CENPA (centromere protein A)
- SEMA3G (semaphorin 3G)
- LRRCC1 (leucine rich repeat and coiled-coil centrosomal protein 1)
- KIAA0040 (KIAA0040)
- ITGA2 (integrin subunit alpha 2)
- B4GALNT1 (beta-1,4-N-acetyl-galactosaminyltransferase 1)
- NEIL3 (nei like DNA glycosylase 3)
- PRIM1 (DNA primase subunit 1)
- ZC3H6 (zinc finger CCCH-type containing 6)
- NRM (nurim)
- EME1 (essential meiotic structure-specific endonuclease 1)
- SALL2 (spalt like transcription factor 2)
- RAD51D (RAD51 paralog D)
- GALK1 (galactokinase 1)
- ALPK1 (alpha kinase 1)
- CTSV (cathepsin V)
- CTSC (cathepsin C)
- TRIM2 (tripartite motif containing 2)
- GSDMB (gasdermin B)
- BHLHA15 (basic helix-loop-helix family member a15)
- SH3KBP1 (SH3 domain containing kinase binding protein 1)
- RMI2 (RecQ mediated genome instability 2)
- EPB41L2 (erythrocyte membrane protein band 4.1 like 2)
- SKA1 (spindle and kinetochore associated complex subunit 1)
- GAS2L3 (growth arrest specific 2 like 3)
- CDC42EP1 (CDC42 effector protein 1)
- SLC22A2 (solute carrier family 22 member 2)
- PPFIA4 (PPFI scaffold protein A4)
- TMEM107 (transmembrane protein 107)
- EIF5A2 (eukaryotic translation initiation factor 5A2)
- ALG10 (ALG10 alpha-1,2-glucosyltransferase)
- NRGN (neurogranin)
- POLE2 (DNA polymerase epsilon 2, accessory subunit)
- RUMY2 (RUMY family member 2)
- DHRS2 (dehydrogenase/reductase 2)
- VEGFB (vascular endothelial growth factor B)
- CENPI (centromere protein I)
- CENPW (centromere protein W)
- CENPQ (centromere protein Q)
- DNHD1 (dynein heavy chain domain 1)
- SCLT1 (sodium channel and clathrin linker 1)
- DBF4B (DBF4B-CDC7 kinase regulatory subunit)
- KIF18A (kinesin family member 18A)
- ACBD7 (acyl-CoA binding domain containing 7)
- DOC2A (double C2 domain alpha)
- WDR76 (WD repeat domain 76)
- FZD4 (frizzled class receptor 4)
- AOC3 (amine oxidase copper containing 3)
- SLC7A5 (solute carrier family 7 member 5)
- PAQR4 (progestin and adipoQ receptor family member 4)
- C18orf54 (chromosome 18 open reading frame 54)
- HLA-DMA (major histocompatibility complex, class II, DM alpha)
- CDC25C (cell division cycle 25C)
- RAD51 (RAD51 recombinase)

Set: Perturb_11394_KD_USP7_SRP292689
KD perturbation targeting USP7 in LNCaP cell line (Study accession: SRP292689) (PerturbAtlas)
